# LJP006 HS578T 3H-XMD11-85H-10

Organism: Homo sapiens
Source: Enrichr library LINCS L1000 Chem Pert
Set type: genes differentially expressed after treatment with a drug or compound
Resource: https://clue.io/

Up-regulated or higher (37):
KLHL21, TST, RSRP1, INSIG1, ZFP36, RGS2, NR4A2, SIK1, GADD45B, NRBF2, HSPH1, DUSP5, DNAJB1, GSN, SRRM2, PTPRE, LYN, IFITM1, NMU, DUSP6, HSPA1A, CTH, PRKAR2B, TSPYL5, GDF15,
SPEN, HMOX1, CHAC1, EIF5A, RUBCNL, TUBB2A, SF1, HSPA6, CDKN1C, DDIT4, NGRN, ZNF331

Down-regulated or lower (30):
- MLLT3 (MLLT3 super elongation complex subunit)
- ARL4C (ARF like GTPase 4C)
- CADM1 (cell adhesion molecule 1)
- EDN1 (endothelin 1)
- TNS3 (tensin 3)
- CDKN2A (cyclin dependent kinase inhibitor 2A)
- HOXB2 (homeobox B2)
- SATB1 (SATB homeobox 1)
- MECOM (MDS1 and EVI1 complex locus)
- ERAP2 (endoplasmic reticulum aminopeptidase 2)
- ALCAM (activated leukocyte cell adhesion molecule)
- MAP7 (microtubule associated protein 7)
- ENPP2 (ectonucleotide pyrophosphatase/phosphodiesterase 2)
- NOTCH2 (notch receptor 2)
- PBX3 (PBX homeobox 3)
- VCAN (versican)
- CXCL14 (C-X-C motif chemokine ligand 14)
- TPM4 (tropomyosin 4)
- BEX1 (brain expressed X-linked 1)
- RFTN1 (raftlin, lipid raft linker 1)
- ENO1 (enolase 1)
- LYPLA1 (lysophospholipase 1)
- ACKR3 (atypical chemokine receptor 3)
- MYOF (myoferlin)
- TFF1 (trefoil factor 1)
- HOXA10 (homeobox A10)
- KRT7 (keratin 7)
- RAD21 (RAD21 cohesin complex component)
- CCL2 (C-C motif chemokine ligand 2)
- LAMA3 (laminin subunit alpha 3)
